Organism: Homo sapiens
Source: Enrichr library LINCS L1000 Chem Pert
Set type: genes differentially expressed after treatment with a drug or compound
Resource: https://clue.io/

Up-regulated or higher (26):
CSNK1G1, CDHR1, CXCR3, CD81, SLC35F6, PLXNA1, EP300, ZNF586, ACTL8, ABCA1, CASP2, TMCO1, SLC37A4, SYNGR3, IGHM, PTK2B, ERGIC3, CANT1, ANKRD12, PRX, SQLE, PODXL, HSPH1, MNAT1, CLN3,
MELK

Down-regulated or lower (11):
- APMAP (adipocyte plasma membrane associated protein)
- CDC14B (cell division cycle 14B)
- ENPP1 (ectonucleotide pyrophosphatase/phosphodiesterase 1)
- ERVMER34-1 (endogenous retrovirus group MER34 member 1, envelope)
- HLA-DRA (major histocompatibility complex, class II, DR alpha)
- JADE2 (jade family PHD finger 2)
- LGR4 (leucine rich repeat containing G protein-coupled receptor 4)
- PSG3 (pregnancy specific beta-1-glycoprotein 3)
- STAMBP (STAM binding protein)
- TMEM230 (transmembrane protein 230)
- ZSCAN12 (zinc finger and SCAN domain containing 12)

Set: CPC020 VCAP 6H-ethacrynic acid-10.0
